# A549 GSK1070916 100NM 24H

Organism: Homo sapiens
Source: Enrichr library Sciplex Drug Perturbation Signatures 2025
Set type: genes differentially expressed after treatment with a drug or compound
Resource: https://jaspar.elixir.no/

Up-regulated or higher (499):
CDPF1, ZMYND8, NOTCH3, TMEM123, BLTP1, VEZT, NUB1, TM7SF3, MDM2, MYOF, RAB10, RAI14, MARK3, EXOSC1, WDR33, VCAN, CTSS, PCNX2, LASP1, DST, TM4SF20, HADHA, DYRK1B, CISD3, TANC2,
EDA2R, METTL8, RPS24, LTAP1, CLDN2, TBC1D5, APRT, PRSS23, PRXL2A, ZNF780B, DDX52, LGALS3BP, MYO10, CANX, OST4, MBTD1, NEDD4L, RBMS2, DAND5, MUC5AC, FBXO22, NOVA1, FBXL17, GOLM2, DHX15,
HSPG2, MRPL13, FBXW4, LAMB4, IFFO2, TIMP2, CHCHD10, EPAS1, SYNE1, MAP2K4, LLGL2, TXNRD1, FRAS1, ZNF248, SLC7A6, LINGO2, MPG, RAD52, MYO1B, PDE4D, HMBOX1, PELI2, LARP1B, BCL2L1, CHKA,
KLHL5, TKT, TNS3, PGGT1B, MGST1, ALDH1A1, CYP4F3, GOLM1, CCNJL, DCP2, ALDH3A1, MAST4, CELSR1, MYO1E, CORO2A, APLP2, LAMB1, ABCC2, LURAP1L, HDAC8, PLEC, RMND5A, ECHDC2, CHORDC1, COL4A3,
RFX7, RPS2, TLE1, FADS2, BCAR3, MAML2, LIMCH1, GCNT3, FA2H, ABTB2, PCDH9, ATP2A2, ACSL3, CEACAM6, NBEA, REV3L, DAD1, PRELID2, TMEM68, SPPL3, PHKB, IGSF11, RRM2B, IGSF1, SLC25A16,
RBPMS, MAP1B, ARL15, MON2, TCAF1, AKR1C2, KRT19, MVB12B, FGD6, HYKK, SETX, NIPAL3, CHURC1-FNTB, ERC2, TSGA10, MKNK2, FMN1, EXD3, NDUFA1, PPP4R3B, ANKRD13C, FRMD5, SERF2, TM4SF18, AHNAK,
P4HB, RPS27A, ACER3, RPS27L, S100A6, DCLK2, NUDT3, CD81, SPECC1, TMEM117, ASCC3, CNNM2, PHLDB2, GPR135, VPS13C, INF2, NCOA3, RRBP1, EPB41, MLKL, DYNC1LI2, RBBP6, HECW1, VRK2, GSTP1,
CHD6, TTC3, PSMB5, IGF1R, VAC14, ST3GAL3, RPL12, CDC73, SRBD1, ABTB3, PTPRS, TAC4, CADM1, EIPR1, AMFR, CDC42BPB, ATP6V1E2, ZNF786, FGD4, LPP, PDIA6, FOXP1, ANXA8L1, EMP3, EXOC4,
XRRA1, TMCC1, IMMP2L, RHOQ, SZRD1, MAP7, AOPEP, ITFG1, MBD5, MAML3, KRT8, COX7A2, RNF214, SBF2, RBM47, PIGM, AMIGO2, SEC24D, EPB41L4A, SMAD3, PHLDB3, DNMBP, PDLIM1, RSPO3, UBE2H,
PPP3CA, EIF4G3, MYO15B, SLC44A1, TMEM156, SLC2A6, ARL3, TBCD, PTPRJ, BAZ2B, ANKRD28, PDCD4, GRIN2B, TP63, RPRD1B, XRCC6, IGF2R, SKAP2, UBXN4, PARN, FLNB, DDX18, PLXNB2, TARS3, GPX2,
VWA8, FBXO9, STARD13, THSD4, FDXR, ALCAM, NTS, COL4A5, VCF1, SRPK2, KIAA1671, ASTN2, VGLL3, INTS2, NFATC3, IRS1, CLIP1, SYT1, TRIM26, DDB2, RANBP10, CYRIB, MIPOL1, THSD7A, SEPTIN9,
CALR, SEC11A, SDC1, SMIM14, TNFRSF10D, EFCAB6, CUL5, RALGAPA1, CAPN2, NAMPT, SFTPA2, CHURC1, SLC7A7, S100A4, PRAG1, NDST1, SLC25A12, ABHD18, NAGLU, EIF2S3, ADAM10, ADAM9, RABGAP1, PPP2R2A, RBFOX3,
NHSL3, CA12, SLC16A5, PDE10A, MSI2, ITGB1BP1, IGFBP4, ARHGEF3, STX8, COL4A6, EPB41L1, FTO, NRCAM, SACS, EPS8, CCNY, NPEPPS, ATP2B1, ZNF33B, NADSYN1, ATRX, BORCS5, IPMK, PIK3R1, GSK3B,
USP22, PTPN2, H3-3B, MAP4K4, NBDY, ALDH3B1, RPAP2, ARHGAP24, CATSPERB, SCD, TNFRSF21, MINDY2, HS6ST1, SHTN1, PAPPA, SLC35B1, MUSK, TOB1, ITPR2, PCCA, AREL1, KDSR, SEC31A, JUP, CEMIP2,
JAK1, USO1, TRIM44, EVI5, TMEM135, KDM5B, OSBP2, CAPN7, RPL19, HNF1A, XPC, NLRP2, HEATR5B, CDC42BPA, CD24, GALNT10, MRPL45, ABCB8, TGM2, RUSC2, NSD1, RPLP2, RPS11, ATXN7L1, SLC35F6,
RPS23, EFNA5, GNE, PRSS3, NRG2, AKR1C1, ARHGAP18, AP1S3, YBX3, TC2N, MAGED1, CORO1B, WNT7B, DCTN1, RPS16, NQO1, BCAS3, SMOC1, MLEC, HIBADH, TRAM1, ST8SIA4, EYA4, RPLP0, SMYD3,
ANXA4, DNAJB6, BNC2, UBE2D3, TNFAIP8, GLRX3, COTL1, SAMTOR, AFAP1, BAX, COX6C, ATP2B4, TNRC18, ATAD1, ZMYM4, TMBIM1, ZNF292, FAM168A, S100A10, TMEM205, KIAA1217, TRAM2, RPL8, PPP1R9A, ANKAR,
CRYBG3, CFH, KRT18, TM4SF1, TCIRG1, MVP, GALM, PDIA4, TCP11L1, PLEKHM3, CDK6, STK38, FNBP1, INPP4B, VTI1A, CST3, GKAP1, KIDINS220, KDM2A, GCNT2, SLC35F3, SLC7A5, OSBPL9, NDUFS8, AHNAK2,
KCNMA1, PPIB, ZNF37A, CD63, TPST1, NR5A2, STAU2, AXL, RAB5A, TIGAR, ATG7, PPP6R2, AGR2, EPS8L2, MMP24, CYFIP2, AKIRIN2, PABPC1, NRP1, CACNA2D1, CCT6A, IKBIP, NBR1, KIAA0319, PPP2R5C,
KPNA6, CTSD, HOMER1, RPLP1, CCND3, CAMK1D, ABCC4, MAP4K5, SLC25A17, MAP2K6, ADAM15, RBM20, ANXA2, MRTFB, WWC1, VTN, GLIS3, HAVCR1, BTRC, PIK3C2B, FTL, PROS1, MBTPS2, LRP10

Down-regulated or lower (500):
CRK, ANKIB1, DHDDS, SLC22A23, LRP6, YAP1, BICD1, SMC4, CCDC88A, TCF7L2, FAF2, CMIP, GOLGB1, KNOP1, TUBA1B, NR4A1, TCF25, CCDC57, EIF2AK1, PDK4, TTC19, MIS18BP1, KDM6A, AFG2A, WWOX,
MYO19, LARP1, VASP, MCM8, CLASP2, RIN2, ZC3H7A, NFATC2IP, KRT81, PDE8A, MAP3K14, ARIH1, SQLE, MTR, SEL1L3, PLAUR, FAM120A, TACC2, GRAMD1A, RHEB, SPAG9, SCRN1, IARS2, MDM4, TAOK3,
RDH11, MORC4, DLG5, CASTOR2, SH2D4A, RALA, SEPTIN6, TOMM40, ARL4C, UBE3C, PTMS, UBASH3B, CRTC3, UBE2R2, TASOR2, DSTN, METTL16, EDN1, RBM39, PUM2, MACROD2, WWP2, CSGALNACT1, NEDD4, NUCB1,
LMNA, MYADM, DFFA, STRBP, LDLR, EIF5B, TRA2A, PCYOX1, DIAPH1, SPPL2A, NSD2, KIF21A, FOXK2, DHX32, AGFG1, NAP1L1, RORA, CNTN1, CNKSR2, BAZ1B, MARCHF6, PCDHB16, EFTUD2, FAM13B, SAE1,
BIRC6, SMIM44, NHSL1, DAPK1, VPS54, HNRNPUL1, MRPS27, BRCA1, IQGAP1, HSP90AA1, AMBRA1, TMEM41A, ITCH, UEVLD, ARF4, SMCHD1, PDE7B, VPS72, LUC7L3, USP34, AKR1B1, LRPPRC, GNA12, MCU, DNAJC5,
PKP4, MYO1D, IPO7, OSBPL10, HSP90AB1, TXLNG, HSPA9, PHTF2, GPCPD1, CNTNAP3, SF3B2, ITPRID2, OPA3, MRPS34, PITPNC1, SMG1, PRRC2B, PRC1, RBM6, LUC7L, ZNF638, HMGA2, FCGBP, CEP128, GOSR1,
PTPN12, PTBP2, DTL, OSGIN2, KIF23, HIP1, FNDC3A, MYBL2, NCOA6, NOLC1, EML4, POLK, NFAT5, GART, SLC25A2, DDX56, UGDH, SEPTIN10, KCNT2, CDS2, STK24, PHLPP1, ARHGAP11B, ARHGAP26, DZIP1,
DGKH, WWTR1, PTGES3, BLM, ZNF367, RBM25, MTA3, CYSTM1, ECPAS, THRAP3, UBTF, XRN2, PRKCA, NUSAP1, KIF13A, MTUS1, SMARCC1, ALDH3A2, ZMYM2, PTAR1, KPNB1, NR1D2, COMMD10, NEIL3, CAVIN1,
SHMT1, FANCA, STRN3, RICTOR, EYA3, LRRFIP1, BMPR1A, RHPN2, KIAA1958, DOCK10, MTHFD1, WAPL, CENPP, EZR, PPIG, SLC38A2, DENND5A, CLSPN, EPHX1, LAMP2, SLTM, KDELR1, FAM177A1, NOL10, SRSF4,
CHD9, PUS7, PALLD, ELK4, MKLN1, KIFC3, PHKA2, ZBTB38, EWSR1, AKT3, RBL1, ATE1, CEP112, SLC25A21, MARK4, TK1, ANK3, NUDC, SELENOI, MICAL3, SPATS2, KNTC1, JARID2, SH3RF1, COMMD1,
CENPF, RPL37A, KIF11, FOXK1, TTC17, DHX9, FGG, SNRNP200, IRS2, DEK, NUFIP2, FBXO11, PSD3, ATP5F1B, ZBTB20, XPO1, CCT2, RABGAP1L, NR6A1, CCNI, ATAD5, PLCXD3, LARP4B, IQGAP2, ZCCHC8,
CBFB, TM9SF3, PRKDC, NCOR1, LSM14A, GPATCH8, CYP24A1, OGA, NCOA2, HNRNPF, ASRGL1, NUP62, TGOLN2, RUFY2, ZSWIM6, CKAP5, AHI1, SERPINE1, TOP3A, CDC27, ZNF609, SLC12A2, PLEKHA1, CUL4A, YWHAZ,
DOCK4, POLR1A, HNRNPL, KMT2C, PUM1, SNAP25, EHBP1, DOCK5, RAB2A, VSIG10, CREBBP, FBH1, NPAS2, UBE2K, CTDSPL2, ARHGEF28, TBL1X, HACD2, MCM4, IL1R1, CPLX2, SHANK2, CELF1, ELF3, RNF149,
NVL, PTBP3, NRG1, RAB6A, GRAMD1B, PLCB1, CSE1L, ECT2, CUX1, DDX17, CMSS1, SLC38A1, TNFRSF1A, SYAP1, FANCL, TCEA1, SQSTM1, ITGB5, FOSL1, UNK, RPL37, XRCC5, CPSF6, ANXA1, ETF1,
FBL, BRIP1, NAA25, LANCL1, PDE4B, FMNL2, GEN1, NDRG3, ABCC3, MORF4L1, NMT1, USP37, PMS1, YWHAQ, ARF1, CKAP4, XIAP, DNA2, LPGAT1, RBBP4, MORF4L2, ACTR10, DIAPH3, HERC2, POTEF,
DCBLD2, PRR11, ANAPC5, THOC2, KYNU, PCNT, PRKD2, NSMCE2, YWHAE, STIL, POLR1B, PITPNA, LYPLA1, TMED3, SKIL, TNPO1, NUP107, PTPRK, GJD3, TP53, INTS7, TNRC6B, MICU1, CUL3, UHRF2,
NFIA, ANLN, TPX2, EIF4B, SSH2, PRIM2, CREM, WWP1, VMP1, TMTC3, MFHAS1, ANKRD27, PLEKHH2, CENPB, NFIB, HNRNPU, MISP, PON2, WDR43, UBE2Z, CNTNAP3B, EIF2AK2, FANCI, EEF2, FLOT1,
GNPTAB, NCAPD2, CARHSP1, MKI67, SUPT6H, GTF2IRD1, NCOR2, PMEPA1, KIF14, TOP2A, DNAJC11, ST6GAL2, IARS1, PUM3, AP3B1, DNAJC7, MAP3K20, NCKAP5, EGLN1, MUC5B, CMTM8, CACNA1D, GNPDA1, DENND5B, LOC112694756,
IPO9, HIF1A, POGZ, MMS22L, RFWD3, CHD7, EPB41L2, NEO1, ACTG1, RBM5, TUBB, PDIA5, MGLL, PKM, JMJD1C, SND1, USP33, MAPK6, SLC7A11, FNDC3B, TPM2, WDHD1, KIAA0319L, MYO5A, PTP4A2,
RAD51B, ARHGAP5, ARID2, MCM10, TOPBP1, FAF1, NSFL1C, AKR1B10, KANSL1, COA1, TSPAN14, TTC28, GSE1, MPZL1, NOP58, SPIRE1, HNRNPA2B1, HSPD1, BRI3BP, TRAP1, ARID1B, TBC1D8, POLA1, TUBD1, ASPM
